Tetracycline-1500 mg/kg in Water-Rat-Liver-3d
Rattus norvegicus, Enrichr library DrugMatrix

Set type: genes differentially expressed in rat or human cells and tissues after a compound
Resource: https://ntp.niehs.nih.gov/drugmatrix/

Up-regulated or higher (316):
A2m, Abhd2, Acly, Acox1, Acsl4, Acss2, Acta2, Acy1, Adh1c, Adora3, Adra1b, Adtrp, Afg3l2, Ahcy, Akap17a, Akr1c14, Akt2, Alas1, Aldh3a2, Aldh6a1, Ang, Ankrd13c, Anpep, Ap2m1, Apoa1,
Apoa5, Arhgef3, Arl2bp, Arl8b, Asgr1, Aspg, Atp1b1, Atp5f1a, Atp5f1c, Atp5f1d, Avpr1a, Banf1, Bckdhb, Btbd1, C13h1orf115, C1qb, C1qbp, C1s, C3, C4bpb, C9, Capn15, Cbs, Cd74, Cdc42ep4,
Cdc50a, Cdip1, Cdkn1a, CES5, Cfap20, Cfi, Chd7, Clk4, Cnot10, Cnot9, Comt, Copa, Cops4, Cops6, Cox7b, Cp, Cpn1, Cpt1a, Crat, Ctdsp1, Cth, Ctsf, Ctsl, Cyp1a2, Cyp2c6,
Cyp2e1, Cyp7a1, Dapk1, Decr1, Depp1, Dgat2, Dmgdh, Uox, Dnpep, Dpp4, Dpys, Ebp, Egfr, Emc10, Emc3, Enc1, Ephx2, Etfb, F10, F5, Fads1, Fads2, Fam120a, Fbxo7, Fbxw5,
Fcgrt, Fdft1, Fetub, Fgb, Fkbp5, Fmo5, Ftcd, Fth1, Gamt, Gbe1, Gc, Gck, Ghdc, Ghr, Gjb1, Gk, Glod5, Gnmt, Gsta2, Gsta3, Gstt3, H1f0, Hadh, Havcr1, Herpud1,
HIAT1, Hmga2, Hmgcr, Hmgn1, Hnrnpf, Hnrnpm, Hrg, Hsd17b2, Hsd17b6, Hspa5, Hspb3, Icam1, Idi1, Igfbp2, Il6r, Itih3, Itih4, Katnbl1, Kcna2, Klf9, Klkb1, Kmo, Lhpp, Lipc, LOC120102456,
Lrp11, Lypla2, Macroh2a1, Man1a1, Mapk6, Mat1a, Mbl1, Mfsd2a, Mgat1, Minpp1, Mmp2, Mpnd, Mrps12, Msmo1, Mst1, Mtarc1, Mtarc2, Mtss1, Mvd, Mvk, Myadm, Myh9, Ndufa3, Ndufs7, Ndufv2,
Nit1, Nlgn2, Nme2, Nptxr, Nr1i2, Nsdhl, Nudt4, Os9, Osbpl9, Pabir1, Pacc1, Pacsin2, Papss2, Pcbp1, Pccb, Pcsk6, Pcyt2, Pdia3, Pdlim1, Perp, Pgk1, Pgrmc2, Phb2, Pigr, Pkdcc,
Plbd1, Plbd2, Pld2, Plg, Plpbp, Plpp3, Pmvk, Pnpla2, Polg2, Popdc2, Ppp1r3c, Ppp2ca, Prdx4, Prlr, Proc, Prodh2, Psma2, Psmb4, Psmc5, Psme1, Ptpn11, Ptpn21, Pts, Pttg1ip, Pxmp2,
Pxmp4, Rack1, Raly, Rbbp7, Rbis, Rbm8a, Rbp1, Rdh7, Reep6, RGD1563521, RGD1564906, RGD1565157, Rnf130, Rpl12, Rpl23, Rpl29, Rpl32, Rpl6, Rps11, Rps17, Rps3a, Rps5, Rps6, Rps8, Rpsa,
Rrbp1, Rrp7a, Samm50, Sc5d, Scarb1, Scn4a, Sdc2, Sdf4, Sdhb, Secisbp2l, Selenbp1, Selenop, Serpina10, Serpina11, Serpina3c, Serpina3n, Serpina7, Serping1, Shmt2, Sirt5, Slc25a25, Slc25a3, Slc34a2, Slc38a3, Slc6a13,
Smad5, Snrnp25, Snx5, Sod1, Son, Srd5a1, Srsf5, Stard10, Stard7, Stat3, Suclg1, Sult1a1, Sult2a1, Tgoln2, Timm10, Timm13, Tm4sf4, Tmem135, Tmem14c, Tmem150a, Tmem176a, Tmem183a, Tns1, Tpt1, Tsku,
Tyrobp, Upb1, Urod, Usp2, Vdac2, Vps51, Vtn, Wfdc2, Ybx1, Yipf1, Ywhag, Zc3h15-ps3, Zfand6, Zfp110, Zfp260, Zfp638

Down-regulated or lower (284):
Inmt, Slc22a18, Mrpl15, Ldhd, Cmbl, Prdx1, Cops9, Gnpnat1, Tmem97, Lrp1, Alas2, Akr7a3, Mat2b, Gclm, Abhd14b, Rps20, Fkbp11, RGD1561181, Taldo1, Nudt7, Txnip, Cyp3a23-3a1, Cdh1, Cycs, Isca2,
Ndufb10, LOC302085, Tpsb2, Nme3, Ddc, Asic3, Cisd1, Acaa1b, Wbp1l, Mterf4, Adss2, Retsat, Abcb11, Ypel3, Sparc, Txn1, Akr1a1, Trappc1, Churc1, Ubl4a, Urah, Sar1b, Ldhal1, Lamp1, Laptm4b,
Ndufb8, Mgst1, Prph, Vps25, Acadm, Hao2, Atp5mc3, Tmt1a, Dpyd, Ugp2, Asgr2, Cyp2c22, Slc19a2, Clpx, Rab11a, Orm1, Psma1, Fabp1, Pecr, Tmed2, Prdx2, Pnrc2, Auh, Pah, Notch2,
Mpc1, Cox14, Cib2, Bzw1, Slc39a8, Gne, Polr2i, HSD3B, Slc22a1, Tmem126a, Manf, Bkgd, Oaf, Gdi2, Igfbp3, Pck1, Dnajc15, Map2k5, Psmb3, Bola1, Pfdn1, Rarres2, Ppp2r5e, C18h18orf32, Apcs,
Sqor, Cd302, Csrp1, Scp2, Mrpl9, Ndufb11, Eif2s2, Cela1, Apoc1, Mrps24, Slc37a4, Serpind1, Fabp7, Fbxo9, Spp2, Lgals8, Itpa, Rdh16, Psma6, Mrpl41, Snw1, Ostf1, Amacr, Sec11c, Gfm1,
Gemin6, Acaa2, Ivd, Rnls, Gstm1, Hadhb, Tceal9, Clp1, Vkorc1, Cpb2, Ei24, Calm2, LOC120101643, Tacr1, Nnt, Tnfrsf9, Cyb5a, Rpl10a, C1h11orf58, Hacl1, Csad, Rps19, Tmem256, Cyp2c11, Dio1,
Nr1h4, Lamp2, Ndufa5, Sec22b, Id3, Hspe1, Pfdn5, Rpl39, Tmed10, Tmem50a, Tram1, Otc, Baat, Slc25a30, Tbca, Ak3, Zfp36l1, Dus1l, Ldha, Ces1c, Mtch2, Ca3, Fmc1, Pon2, Nipsnap1,
Hsbp1, Uqcc2, Chchd3, Pgrmc1, Rab38, Rps15, Yrdc, Tmed7, Psmb9, Atp5mc1, Khk, Acadvl, Cyp51, Smim14, Psma5, Hacd2, Gpat4, Sec11a, Haao, Pon1, Micos10, Mrpl16, Pbld1, Sdf2l1, Aox1,
C1qa, G0s2, Atp5po, Fkbp1a, Serpina3m, Slco2b1, Hmgcs1, Adi1, Kmt2b, Tsc22d1, Fbp1, Psma4, Col4a1, Mif, Itm2c, Grpel1, Adra2b, Cyp3a18, Hdac1, Ibsp, Macrod1, Lsm5, Nedd8, Crem, Ppa1,
Alb, Pnp, Npm1, Tst, Sec23b, Apoe, Higd2a, Ccl6, Apoa2, SULT1C1, Ssna1, Mrpl32, Aadac, Mcee, Insig2, Stmp1, Sult1e1, Sdhd, Osgin1, Dhrs1, Cdo1, Eef1b2, Stmn1, Spcs3, Fahd2a,
Ube2b, Selenow, Bsg, Etf1, Azgp1, Bri3, Dnase1l3, Lcat, Acad8, Rpl10, Sephs2, Gucy1b2, Selenof, Eif2s1, Copb2, Psmc4, Eci3, Tmem223, Hprt1, Uqcrc2, Tmem205, Vdac3, Serp1, Vps29, Nme1,
Dmac1, Npc2, Eef2, Nrep, Stac3, Nfe2l2, Commd5, Nedd4, Ppm1a
